Cell-Type-Specific Methylomes Profiled Ultralow-Input GSE88716 2
Mus musculus, Enrichr library RNAseq Automatic GEO Signatures Mouse

Study: GSE88716
Set type: genes differentially expressed between conditions of a GEO RNA-seq study

Up-regulated or higher (250):
Nudt8, Csf2ra, Pdcd11, Nktr, Zfp384, Pttg1, Cisd2, Usf3, Gm9964, Hhat, GM21987, Atosb, Ccz1, Acvr2b, Gabbr1, Rfx1, Tmem35b, Dguok, Pcdhga8, Anks1, Epb41l4b, Tmem69, Wdr31, En2, Fam199x,
Mafg, Ppef2, 2810039B14Rik, Gnat1, Atg2a, Chka, Pogz, Lrig2, Irx2, Tepsin, Fam20c, Chd6, Agrn, Gm14741, Srrt, Erp29, Vamp3, Dync2i1, Upf3b, Snhg11, Rad52, Slc2a4rg-ps, Mpp7, Ammecr1l, Sfswap,
Fads6, RP23-221P20.2, Inpp5f, Cpsf7, Col7a1, Slc22a15, Unc13d, Mettl25b, Luc7l3, Rhox8, Birc6, Ly6m, Slc7a13, Slc39a2, Chd7, Gm2011, Dad1, Kdm6b, Tecpr1, Samhd1, Prl8a1, Cep164, Sesn3, Ubn2, Ylpm1,
Trpm3, Slc38a6, Bptf, Zfp282, Pde6h, Nup153, Zfp950, Glt8d1, Fam133b, Cdk8, Phc3, 2310022A10Rik, Gm14324, Chn2, Tcf7l2, Nr6a1, Pelo, Rere, Srpk2, Gm16867, Gemin8, Asgr1, Mlxip, Atraid, Abhd14b,
Zmat1, Pkib, Gtf2ird1, Ccnt1, Zfp14, Iigp1c, Hook3, Itfg2, Zfp335, Pnisr, Rrm2b, Adam1a, Hlcs, Gramd1b, Gm15807, Noct, Stk38, Stx5a, Pak2, Psg23, Nrep, Pign, Phf3, Lrp2, Ddhd2,
Lemd3, Ntrk3, Plekha3, Cxcr2, Stk11ip, Tnrc6a, En1, 5330438D12Rik, Zfp592, Ddx46, Bpifc, Cand2, Lhx1, Sltm, Itga7, Serpinc1, Lime1, Pbx3, Hnrnph1, Ctf2, Gm20768, Taf1d, Sema4b, Slc26a2, Duxbl1,
Polr3f, Casp8ap2, Emg1, Gm10654, D130007C19Rik, Dennd4b, Gm15515, Foxj2, Gm11225, Uty, GM10038, Pik3c2a, Gm9742, Sh3bp5l, Ago1, AK010878, Cdc25b, Kif24, Chkb, Kat2b, Gm3755, Rfx7, Rbm25, Adcyap1r1, Sgip1,
Brpf1, Tarbp2, Prim2, Usp36, Mettl3, Nfx1, Sema6a, Paxbp1, Rpp21, Itm2c, Fam193b, Fam174c, Cnpy1, 4833420G17Rik, Hemk1, Ovgp1, Ssbp2, Was, Gabra6, Bcl2l15, Dusp26, Lrp1b, Rps11-ps1, Triobp, Srrm1,
Rock1, Tra2a, Lrrfip2, Neurod1, Irf3, Slc10a7, Irak1, Nfat5, Furin, Zic1, Srek1, Cgn, Gabpb2, Crtam, Cd2ap, Nav1, Mga, Mrpl55, Heatr6, Larp4b, GM10040, Nphp3, Churc1, Rfx5, Gm20589,
P3h3, Baz1b, Sipa1l3, Wasf3, Nopchap1, Huwe1, Caps2, Akap10, Dennd2a, Cbx7, Zzef1, Luc7l2, Knop1, Gle1, Fgfr1, Cfap46, Tc2n, Nrip2, Pebp1, Cdc26, Cdk15, Emsy, Ccl21d, Ccdc62, Ces5a

Down-regulated or lower (250):
Ackr2, Acot4, Acot5, Adamts3, Adamtsl2, Adgre1, Adra1d, Ak8, Akt2-ps, Aldh3a1, Aldh3b2, Amd-ps3, Ankrd46, Anxa11, Ap2m1-ps, Arr3, Arx, Ass1, Atp6v1a, AU021092, BC022687, Bco2, Brca1, Brme1, C2cd4b,
Calm1, Catspere1, Cbr3, Ccdc3, Ccnf, Ccr6, Cd14, Cd6, Chn1, Chrna7, Chst5, Chsy3, Cideb, Cks1b, Crhbp, Crym, Cwh43, Cyp1b1, Cyyr1, Def6, Dkk3, Dkkl1, Dlx5, Drc2, Dysf,
Ecscr, Efcab5, Egln3, Egr4, Eif5al3-ps, Emx1, Eno1b, Epop, Eri3, Fbxo16, Fcer1g, Fcgr3, Fezf2, Fgd2, Fgfbp1, Gcnt4, Gem, Gm11868, Gm11942, Gm12663, Gm13453, Gm13841, Gm18609, Gm20431, Gm20775,
Gm336, Gm3375, Gm5884, Gm5900, Gm6206, Gm6969, Gm7224, Gm7887, Gm8116, Gm8199, Gm8210, Gm8730, Gm9761, Gmfg, Gpr34, Gpx6, Grm3, Gsdmd, H2-Aa, Hexb, Hk3, Hkdc1, Hnrnpk, Hrct1, Hspb3,
Htr2a, Htr3a, Idi1-ps1, Ifit1bl1, Igfn1, Il12a, Ipp, Iqgap2, Itprid1, Kcnh4, Kcnv1, Kctd10, Kctd16, Klhl6, Kpna2rt, Krt12, Krt73, Lama3, Lamtor3l, Lct, Letm1, Liat1, Lmcd1, Lrg1, Lrp13,
Ltc4s, Lyz2, Mad2l1bp, Mapk10, Mas1, Mcub, Mei1, Hgf, Mettl18, Mettl4, Moap1, Mpc1-ps, Mrpl48-ps, Myh2, Myh3, Mypn, Naa11, Ncald, Nell2, Neu2, Nfam1, Niban1, Npas1, Npcd, Nsf,
Ntn5, Nudt15, Nxph2, Or51e2, Ovol2, P2ry12, P2ry13, Pcdha12, Pcdha7, Pcdhac1, Pcdhb12, Pcdhb15, Pcdhb8, Pcdhb9, Pcna-ps2, Pde1a, Pdzph1, Pdzrn3, Pea15a, Pfn4, Pgam1-ps2, Pja2, Pon3, Postn, Ppp1r36,
Ppp1r3g, Prkch, Prr16, Prss56, Ptger3, Ptgs2, Rab42, Rab6a, Rad51ap2, Rasal3, Rasl10a, Rgs14, Riox1, Rnf39, RP23-145I16.3, RP24-78F23.1, Rpl34-ps1, Rplp0-ps1, Rps3a2, Rspo2, Rtn4r, Rxfp2, Sash3, Sema3b, Serpina3k,
Serpina3m, Serpina3n, Sertad4b, Sertm1, Sh3tc1, Shc3, Shpk, Sigirr, Slc16a12, Slc35f2, Slc67a2, Sox18, Spin2c, Sptbn5, Stbd1, Sult4a1, Susd5, Sytl5, Tcap, Tcf19, Tdg-ps2, Thumpd2, Tmem119, Tmem200b, Tmem202,
Tmem255b, Tmem37, Tnfaip3, Tnfaip8l2, Tnfaip8l3, Tnfrsf11b, Tpbgl, Tpm3-rs7, Trim21, Triqk, Trpc6, Tst, Tubb4b, Tyrobp, Uqcrc1, Wnt2, Wnt9a, Wsb2-ps, Ywhah, Ywhaz, Zfp119b, Zfp296, Zfp52, Zfp804b, Zfp879
